Organism: Homo sapiens
Source: Enrichr library LINCS L1000 Chem Pert
Set type: genes differentially expressed after treatment with a drug or compound
Resource: https://clue.io/

Up-regulated or higher (74):
AAK1, ABCC6, ABCC8, ABI2, ADH5, AGRN, AKAP9, ALG8, APOOL, ARG2, ARHGEF16, ASRGL1, ATP6V0A1, BTF3P11, C2CD5, CCKAR, CCNC, CDH3, CDHR1, CHML, COG2, COLQ, CRBN, DCAF11, DHX9,
DNMT1, DNTTIP2, DPM3, DYNC2LI1, EIF4B, ENSA, EPOR, EPS8L2, ERLIN1, FAXDC2, FLJ42627, FPGS, GJD2, HACD3, HHLA1, HNRNPD, IGLV6-57, LIMCH1, NOS3, NPEPL1, NPHP4, NPR1, NPR2, NQO2, NR0B1,
NR0B2, NRF1, PLEKHH3, PLSCR2, PPFIBP1, PPP1R14B, PTK2B, REEP4, RIMS2, RPA1, RREB1, SLC25A46, SLC29A1, SLC38A6, SMNDC1, SPINK2, SRC, TBC1D1, TEAD3, TIMM9, TRPM3, VCAN, WNT6, ZSCAN18

Down-regulated or lower (62):
- ADAM18 (ADAM metallopeptidase domain 18)
- EPRS1 (glutamyl-prolyl-tRNA synthetase 1)
- TUBB6 (tubulin beta 6 class V)
- PSMB10 (proteasome 20S subunit beta 10)
- DYNLL1 (dynein light chain LC8-type 1)
- PATZ1 (POZ/BTB and AT hook containing zinc finger 1)
- GFPT1 (glutamine--fructose-6-phosphate transaminase 1)
- CEP164 (centrosomal protein 164)
- BEND5 (BEN domain containing 5)
- ANK2 (ankyrin 2)
- CCHCR1 (coiled-coil alpha-helical rod protein 1)
- ENPP1 (ectonucleotide pyrophosphatase/phosphodiesterase 1)
- PHGDH (phosphoglycerate dehydrogenase)
- NRIP1 (nuclear receptor interacting protein 1)
- ASGR1 (asialoglycoprotein receptor 1)
- RASGRF1 (Ras protein specific guanine nucleotide releasing factor 1)
- RFC5 (replication factor C subunit 5)
- PRKCI (protein kinase C iota)
- CYLD (CYLD lysine 63 deubiquitinase)
- ADAM17 (ADAM metallopeptidase domain 17)
- DDX19A (DEAD-box helicase 19A)
- ACAA2 (acetyl-CoA acyltransferase 2)
- EGFR (epidermal growth factor receptor)
- GRB10 (growth factor receptor bound protein 10)
- PIN1 (peptidylprolyl cis/trans isomerase, NIMA-interacting 1)
- MAMLD1 (mastermind like domain containing 1)
- CLCN7 (Cl-/H+ antiporter 7)
- AOX1 (aldehyde oxidase 1)
- CDC14B (cell division cycle 14B)
- BNC2 (basonuclin zinc finger protein 2)
- DLEC1 (DLEC1 cilia and flagella associated protein)
- CCL18 (C-C motif chemokine ligand 18)
- BCAT1 (branched chain amino acid transaminase 1)
- CCL17 (C-C motif chemokine ligand 17)
- COPZ1 (coat protein complex I subunit zeta 1)
- ARMH3 (armadillo like helical domain containing 3)
- CLN3 (CLN3 lysosomal/endosomal transmembrane protein, battenin)
- TDP2 (tyrosyl-DNA phosphodiesterase 2)
- CDK2 (cyclin dependent kinase 2)
- BATF (basic leucine zipper ATF-like transcription factor)
- ACSBG1 (acyl-CoA synthetase bubblegum family member 1)
- HPCAL4 (hippocalcin like 4)
- CACNA1D (calcium voltage-gated channel subunit alpha1 D)
- GCAT (glycine C-acetyltransferase)
- CHN2 (chimerin 2)
- BCL7A (BAF chromatin remodeling complex subunit BCL7A)
- RAB3GAP2 (RAB3 GTPase activating non-catalytic protein subunit 2)
- IFNA2 (interferon alpha 2)
- MLN (motilin)
- DSG2 (desmoglein 2)
- ALOX5AP (arachidonate 5-lipoxygenase activating protein)
- BBS4 (Bardet-Biedl syndrome 4)
- FXYD5 (FXYD domain containing ion transport regulator 5)
- MTCL1 (microtubule crosslinking factor 1)
- ATXN7L1 (ataxin 7 like 1)
- CA12 (carbonic anhydrase 12)
- ZNF132 (zinc finger protein 132)
- HNRNPH2 (heterogeneous nuclear ribonucleoprotein H2)
- DUSP1 (dual specificity phosphatase 1)
- PTPN1 (protein tyrosine phosphatase non-receptor type 1)
- IL16 (interleukin 16)
- GDNF (glial cell derived neurotrophic factor)

Set: CPC015 A375 6H-triclosan-10.0
